# BRD-K99545815_PF-562271_HS578T_3_h_1.11_um

Organism: Homo sapiens
Source: Harmonizome dataset LINCS L1000 CMAP Signatures of Differentially Expressed Genes for Small Molecules
Set type: small molecule perturbation
Association: gene-small molecule associations by differential expression of gene following small molecule perturbation
Measurement: gene expression by L1000 assay

Increased expression (26):
ID1, SPP1, SYNGR1, BHLHE40, ADGRL1, LCP1, HBB, FHL1, COL15A1, DPP4, FAS, SPON1, CXCL8, CRIP1, APLP2, ATF3, IGFBP2, VCAN, PROM1, PLAGL1, 1060P11.3, TMEM158, ACTA2, PERP, ADAMTS1,
FNBP1

Decreased expression (43):
- RHOB (ras homolog family member B)
- CYTL1 (cytokine like 1)
- AQP3 (aquaporin 3 (Gill blood group))
- ABCA1 (ATP binding cassette subfamily A member 1)
- TLR4 (toll like receptor 4)
- IFI27 (interferon alpha inducible protein 27)
- SEC14L1 (SEC14 like lipid binding 1)
- SCGB2A2 (secretoglobin family 2A member 2)
- BAZ1A (bromodomain adjacent to zinc finger domain 1A)
- JUN (Jun proto-oncogene, AP-1 transcription factor subunit)
- SRSF2 (serine and arginine rich splicing factor 2)
- PDLIM1 (PDZ and LIM domain 1)
- DDX3Y (DEAD-box helicase 3 Y-linked)
- MARCKS (myristoylated alanine rich protein kinase C substrate)
- UCHL1 (ubiquitin C-terminal hydrolase L1)
- PSRC1 (proline and serine rich coiled-coil 1)
- CAPN2 (calpain 2)
- FZD2 (frizzled class receptor 2)
- CDC45 (cell division cycle 45)
- CD24 (CD24 molecule)
- SNAP25 (synaptosome associated protein 25)
- JMJD6 (jumonji domain containing 6, arginine demethylase and lysine hydroxylase)
- KDM5D (lysine demethylase 5D)
- ZNF22 (zinc finger protein 22)
- CCNE2 (cyclin E2)
- IGL (immunoglobulin lambda locus)
- PSMB8 (proteasome 20S subunit beta 8)
- EDN1 (endothelin 1)
- CX3CR1 (C-X3-C motif chemokine receptor 1)
- NAV2 (neuron navigator 2)
- AURKB (aurora kinase B)
- NMT1 (N-myristoyltransferase 1)
- CXCL14 (C-X-C motif chemokine ligand 14)
- RHOBTB3 (Rho related BTB domain containing 3)
- CST1 (cystatin SN)
- DKK1 (dickkopf Wnt signaling pathway inhibitor 1)
- DUSP6 (dual specificity phosphatase 6)
- KIF20A (kinesin family member 20A)
- RGS4 (regulator of G protein signaling 4)
- APOBEC3B (apolipoprotein B mRNA editing enzyme catalytic subunit 3B)
- AIM2 (absent in melanoma 2)
- EIF5 (eukaryotic translation initiation factor 5)
- NRG1 (neuregulin 1)
